Organism: Homo sapiens
Source: Harmonizome dataset LINCS L1000 CMAP Signatures of Differentially Expressed Genes for Small Molecules
Set type: small molecule perturbation
Association: gene-small molecule associations by differential expression of gene following small molecule perturbation
Measurement: gene expression by L1000 assay

Increased expression (45):
1060P11.3, BAMBI, C5AR1, CASP10, CXCL11, CYP4B1, DHCR7, DNMT3A, EGFL6, EPAS1, FADS1, FDFT1, FDPS, FGG, FST, GPC3, GSTA1, GSTA4, GULP1, HMGCR, HMGCS1, IDH1, IDI1, IGFBP2, INSIG1,
KCNJ2, LDLR, LIMCH1, LYZ, MSMO1, NGRN, PCDH9, PTN, RPS4Y1, RRP12, S100A12, SCD, SCPEP1, SLC2A3, SLC6A8, SLC7A7, SQLE, TARP, TBX2, TMEM97

Decreased expression (35):
NNMT, DCLK1, ITGB1BP1, LOC100505650, C1QTNF3, THBS1, SPON1, DEGS1, GLIPR1, MYOF, TMEM45A, GALNT7, SLC26A2, SORL1, RBP1, S100A2, TXNDC9, CPB1, WFDC2, TM9SF3, MT1E, PDGFA, BHLHE41, MMP13, MFAP5,
KRT7, SCGB2A2, DEFB1, PHLDA2, DDX39A, CCL2, BCL11A, RUNX3, ESR1, AHNAK2

Gene list: BRD-K15467014_3-(2,8-dinitro-10,11-dihydro-5H-dibenzo[b,f]azepin-5-yl)-N,N-dimethylpropan-1-amine oxalate KCR-18_HA1E_24.0_h_10.0_um
